Organism: Homo sapiens
Source: Harmonizome dataset CMAP Signatures of Differentially Expressed Genes for Small Molecules
Set type: small molecule perturbation
Association: gene-small molecule associations by differential expression of gene following small molecule perturbation
Measurement: gene expression by microarray

Increased expression (98):
- DCAF15 (DDB1 and CUL4 associated factor 15)
- CHKB (choline kinase beta)
- ANAPC13 (anaphase promoting complex subunit 13)
- SYT12 (synaptotagmin 12)
- KCNAB2 (potassium voltage-gated channel subfamily A regulatory beta subunit 2)
- DNAJB12 (DnaJ heat shock protein family (Hsp40) member B12)
- SLC4A7 (solute carrier family 4 member 7)
- SETD1B (SET domain containing 1B, histone lysine methyltransferase)
- SLC12A5 (solute carrier family 12 member 5)
- VASH2 (vasohibin 2)
- IFNA14 (interferon alpha 14)
- FAM174B (family with sequence similarity 174 member B)
- ITGA2B (integrin subunit alpha 2b)
- PLXND1 (plexin D1)
- HMGN5 (high mobility group nucleosome binding domain 5)
- CBFA2T2 (CBFA2/RUNX1 partner transcriptional co-repressor 2)
- POLM (DNA polymerase mu)
- ORAI2 (ORAI calcium release-activated calcium modulator 2)
- MAPK14 (mitogen-activated protein kinase 14)
- PRDX2 (peroxiredoxin 2)
- PRX (periaxin)
- BTBD7 (BTB domain containing 7)
- EFNA3 (ephrin A3)
- GREB1 (growth regulating estrogen receptor binding 1)
- PI4K2A (phosphatidylinositol 4-kinase type 2 alpha)
- CLDN17 (claudin 17)
- FAM204A (family with sequence similarity 204 member A)
- MMP19 (matrix metallopeptidase 19)
- ATAT1 (alpha tubulin acetyltransferase 1)
- IL6R (interleukin 6 receptor)
- TBC1D19 (TBC1 domain family member 19)
- SIPA1L1 (signal induced proliferation associated 1 like 1)
- ASPH (aspartate beta-hydroxylase)
- DUSP13B (dual specificity phosphatase 13B)
- ADARB1 (adenosine deaminase RNA specific B1)
- CREBBP (CREB binding lysine acetyltransferase)
- PAIP2B (poly(A) binding protein interacting protein 2B)
- RFPL3 (ret finger protein like 3)
- APOM (apolipoprotein M)
- SDHD (succinate dehydrogenase complex subunit D)
- BLZF1 (basic leucine zipper nuclear factor 1)
- OXCT2 (3-oxoacid CoA-transferase 2)
- PRKCE (protein kinase C epsilon)
- NEUROD4 (neuronal differentiation 4)
- TCP11L1 (t-complex 11 like 1)
- GNPTAB (N-acetylglucosamine-1-phosphate transferase subunits alpha and beta)
- TYMS (thymidylate synthetase)
- MARK2 (microtubule affinity regulating kinase 2)
- TRAK1 (trafficking kinesin protein 1)
- RALGAPA1 (Ral GTPase activating protein catalytic subunit alpha 1)
- ERCC6 (ERCC excision repair 6, chromatin remodeling factor)
- CCNK (cyclin K)
- CLCN7 (Cl-/H+ antiporter 7)
- ELK3 (ETS transcription factor ELK3)
- ANGPT1 (angiopoietin 1)
- SUN1 (Sad1 and UNC84 domain containing 1)
- ITGA3 (integrin subunit alpha 3)
- CLGN (calmegin)
- ZNF862 (zinc finger protein 862)
- LAMP3 (lysosome associated membrane protein 3)
- LYL1 (LYL1 basic helix-loop-helix family member)
- MDM2 (MDM2 proto-oncogene)
- UTP25 (UTP25 small subunit processome component)
- PKN2 (protein kinase N2)
- PLK3 (polo like kinase 3)
- GRIK5 (glutamate ionotropic receptor kainate type subunit 5)
- OASL (2'-5'-oligoadenylate synthetase like)
- ZCCHC24 (zinc finger CCHC-type containing 24)
- EPHA3 (EPH receptor A3)
- PARD6B (par-6 family cell polarity regulator beta)
- SCAPER (S-phase cyclin A associated protein in the ER)
- KREMEN2 (kringle containing transmembrane protein 2)
- HNF1A (HNF1 homeobox A)
- STK24 (serine/threonine kinase 24)
- ADGB (androglobin)
- SKIL (SKI like proto-oncogene)
- ALDH6A1 (aldehyde dehydrogenase 6 family member A1)
- GNAZ (G protein subunit alpha z)
- COA1 (cytochrome c oxidase assembly factor 1)
- CYP2D6 (cytochrome P450 family 2 subfamily D member 6 (gene/pseudogene))
- DICER1 (dicer 1, ribonuclease III)
- BBS9 (Bardet-Biedl syndrome 9)
- RABEP2 (rabaptin, RAB GTPase binding effector protein 2)
- HLA-DRB6 (major histocompatibility complex, class II, DR beta 6 (pseudogene))
- LRRC37A3 (leucine rich repeat containing 37 member A3)
- IQCK (IQ motif containing K)
- ZNF552 (zinc finger protein 552)
- IL1RN (interleukin 1 receptor antagonist)
- IFIT1 (interferon induced protein with tetratricopeptide repeats 1)
- GRM1 (glutamate metabotropic receptor 1)
- ZNF589 (zinc finger protein 589)
- CAPZB (capping actin protein of muscle Z-line subunit beta)
- CCDC71 (coiled-coil domain containing 71)
- MBNL2 (muscleblind like splicing regulator 2)
- MARS1 (methionyl-tRNA synthetase 1)
- PDE8B (phosphodiesterase 8B)
- CACNA1D (calcium voltage-gated channel subunit alpha1 D)
- MRTFA (myocardin related transcription factor A)

Decreased expression (97):
ABCA7 ACADSB ANKEF1 ANXA2P3 AP1G2 ARC ASPSCR1 B3GNT3 BCAS1 C1orf159 CAPN15 CBR1 CCDC85C CD79B CEP131 CEP85 CGA CILK1 CPPED1 CRY2 CYP26A1 DGCR11 DNMT3A DSCAM DVL1
ELAVL3 EMSY ERN2 ETAA1 FAM110B FBXL15 FBXL2 FBXL6 FCHO1 FIP1L1 FSTL3 GATA4 GDAP1 GLRX GSTCD HDAC7 HLA-J HS1BP3 HSD17B11 KCTD15 LIN7B LMCD1 MICAL1 MINDY3 MRM1
MUL1 MUM1 NAGPA NDE1 NNAT OPA3 PAFAH1B2 PCOTH PCSK7 PLCB3 PLD2 PLEKHA6 PLEKHG6 PLXNA3 POMT2 PRSS22 RCN1 RGS2 RIPK4 S100A4 SLC25A22 SLC38A12 SLC46A3 SMR3A SNHG3
STMN3 SULT2B1 SUN2 TBX19 TCHH TFF2 TH THBS3 TRAIP TRIM5 TRMT2A TRPM4 TSSC4 TUBA3C UPP1 WDR18 ZFHX3 ZNF516 ZNF668 ZNF74 ZNF747 ZNF813

Set: antazoline-6775
